CRCGN015_MCF10A_48H:L15
Homo sapiens, Harmonizome dataset Carcinogenome Chemical Perturbation Carcinogenicity Signatures

etodolac 11.09 um perturbation at 48 h in MCF10A (Carcinogenome)

Set type: small molecule perturbation
Association: gene-small molecule perturbation associations by differential expression of gene following small molecule perturbation
Measurement: gene expression by L1000 assay

Increased expression (5):
- CDC45 (cell division cycle 45)
- GSTZ1 (glutathione S-transferase zeta 1)
- TSEN2 (tRNA splicing endonuclease subunit 2)
- PDIA5 (protein disulfide isomerase family A member 5)
- RPS6KA1 (ribosomal protein S6 kinase A1)

Decreased expression (3):
- S100A8 (S100 calcium binding protein A8)
- KRT14 (keratin 14)
- MACF1 (microtubule actin crosslinking factor 1)
